Gene list: GSE137818_2_v_6_brca2_mouse
Species: Mus musculus (genes given as human orthologs)
Database: Harmonizome dataset RummaGEO Gene Perturbation Signatures
Description: mouse 4t1 brca1 ko untreated bulk rna seq rep strain balbc/j breast cell line tumor model vs 4t1 cell line brca2 ko bulk rna seq rep strain balbc/j breast (RummaGEO, )
Study: GSE137818
Link: https://rummageo.com/term-search?q=GSE137818
Set type: gene perturbation
Association: gene-gene perturbation associations by differential expression of genes across RNA-seq samples from NCBI GEO
Measurement: gene expression by RNA-seq

Increased expression (1058):
JMJD4, TFPT, NOPCHAP1, CLTB, PPRC1, PES1, AIMP2, ATP13A1, TUBGCP3, CDC25A, PSMB3, AK2, VPS4A, LAPTM4B, GATAD2A, IMPDH1, TMEM186, RAD9A, CHTOP, GRSF1, FLNC, CCDC34, TEAD4, TIMM50, THEM6,
RNASET2, CDCA7, SNRPA, FBXW8, RANBP1, KDM1B, PTRH1, SNRPA1, DYNLL2, METTL3, LETM1, NR2F2, EPHA2, GTF3A, ADSL, WDR43, GMDS, CYC1, BIN1, EIF3D, THAP11, FADD, AMFR, ODC1, ADNP2,
RIN1, GPS2, CCT5, GTF2H4, KLK10, ZDHHC16, OTUB1, CASC3, EPHA8, RAD23A, POLR1B, SLC35E4, RBM45, EHD1, CARM1, EIF2B4, SLC19A1, CCDC85C, EMC8, KLHDC3, EXOSC7, GFOD2, CHLSN, CARNS1, THOC5,
GRWD1, PSMC1, CLDN7, TM9SF1, LLGL2, MPRIP, MARS1, NOB1, SLC7A5, EIF2B5, ALAD, CIAO2B, DHDDS, ARF6, GFUS, JOSD1, MRPS30, CIPC, ACTR5, WDR12, UBE2J2, SEPHS1, SRM, KCTD3, KIF1C,
RPF2, DDX27, OGFOD1, PRMT6, GRK6, CNOT11, PHF10, COG8, TESK1, SNRPN, LRRC47, MRPL36, TMX2, OPN3, MED17, DDX39A, KLC1, RAB34, MSANTD3, RABL6, PARK7, EOMES, NELFCD, TACSTD2, TMEM238,
EIF5A, JPT1, EIF1AD, SHB, NAT10, WIPI2, MPV17L, MTDH, KCTD20, SYNGR2, MAPKAPK5, AGFG2, MCRS1, TMEM64, EIF4A1, RNF10, HNRNPA0, SLC25A4, KLHL21, YTHDF1, PHB1, COMTD1, TMEM54, PYCR3, TYRO3,
SF3A1, UTP4, ATP6V1C1, UBOX5, SLC48A1, YWHAQ, SAP30BP, ECSIT, VANGL1, RMI2, BASP1, TDP1, AIMP1, MINPP1, ACOT7, GRK2, SPIRE2, B4GALT2, PARD6B, VAPB, RPS19BP1, C11orf24, ADRM1, RHPN2, MTCL1,
SLC52A2, CCT4, NAF1, KANSL2, ITPRIPL1, UQCRFS1, WDR83OS, HGH1, PPP1R14B, MRPL9, INO80E, RUVBL1, CDC37, RBM34, MRPS34, ARFGAP2, CCDC137, ACAT1, COX8A, PSPH, WDR74, TTC32, EIF3F, LLPH, MBD3,
POLR3D, LSM2, DLAT, RPUSD4, TOP3A, ABTB2, KARS1, MCU, ZMAT5, NHP2, TTC7A, UBAC1, HDGF, POLD2, SLC25A12, AJUBA, LRRC1, GET3, JPH4, PABIR1, MRPS18B, BRPF1, DPH2, SLC19A2, HACD3,
ERAL1, AXL, EI24, MLST8, POLR1E, PCK2, SLC25A39, RRP12, TUBB4B, ISYNA1, KAT2A, TOMM22, PDE12, TJAP1, SLC16A13, VAPA, GPATCH3, TIMM29, ENOPH1, MRPS27, LRRC59, ARPC4, YARS2, STRN4, MRPS7,
PLPP2, SMAD4, WSB2, SURF6, PSMD12, SH3BP5L, PWP2, HMX2, TMEM109, TMEM79, PROCR, PPP1R15B, FANCF, ZIC5, LMNB2, SLC25A15, GSK3A, BANF1, PPIL1, SFXN1, RRP7A, NOP9, RNF39, UBFD1, SNIP1,
SRPRA, MRPL4, CHMP7, VTA1, YWHAE, WDR89, OTUD3, FSCN1, EML3, NCBP2, PSMD7, EEF1G, BLMH, YY1, AP1S1, UBIAD1, RCC1L, PPM1M, SAMD1, DHCR7, SNRPD3, PPP6R1, DUS2, AACS, PPP1CA,
SENP3, SIX1, ATP5F1A, TCOF1, DDX51, TACR1, SUGP1, AGPAT1, EIF3L, CDT1, ACO2, PDXP, PCID2, TFRC, VPS33A, PPP2R1A, ATRIP, NUDC, SCAP, MARK3, NUDCD3, FBL, FPGS, RELA, LMAN2,
GLO1, TMEM41A, CMTM4, ABT1, SLC25A13, GRB2, ALDH9A1, FKBP4, GCN1, GJB4, TCP1, NLE1, PPP5C, MTA1, ATXN2L, TWF2, SNX3, GALNT10, PSMD6, NABP2, MRPS5, LIAS, CLUH, WDR55, ATP5MC3,
HNRNPL, PPP1R3E, PUS1, PPARGC1B, ATF6B, RBFA, SOX12, SET, ZC3HC1, MICU1, TAF5L, PHB2, LDLR, TRAF7, AGPAT5, WRNIP1, MED9, RWDD4, ACTB, DDX49, PRELID1, GRHL3, CHERP, RPUSD2, DUS1L,
ERH, MAP7D1, IMPDH2, FEZ2, SYS1, MDH2, CMSS1, ITFG2, POLR2F, HNRNPAB, LRP10, KLHDC4, GADD45GIP1, RUVBL2, SMG8, INIP, NFKB2, KCTD5, ACTR1B, RCL1, S100A3, CIAPIN1, PCBP4, KLHL2, DERL1,
CENPS, RPL27, ANKRD27, GOT2, ING1, GLRX5, EIF2S3, TIMM44, MRPS26, SGPP1, SF3A2, PLK1, SAC3D1, LSG1, NOP16, PSMC3, SRSF9, TMEM11, CAPN10, EIF3G, COIL, POLD1, INTS15, TXNL4A, GNA11,
C6orf136, DDX47, TOE1, GSS, GADD45B, SLC61A1, ZCCHC17, MARK4, MED19, CHCHD10, ASDURF, CPSF1, FLOT2, CCT6A, NOL9, CSNK2B, CDC23, NSFL1C, SNRPF, LRRC8D, TENT4A, BUB3, RNF26, COX10, PRPSAP1,
YBX3, EFHD2, SLC25A10, NHERF1, PGD, LZIC, PRR5, CCDC22, ERLIN1, CLPB, WWC1, TRMT61A, CPSF4, CHTF8, TRMT1, L2HGDH, PPP2R5A, PRMT5, ST14, MCCC2, SIK3, TTC27, HSPBP1, MTRR, ACBD6,
POLE3, CCDC124, EEF1D, SHQ1, WDR5, POLG, COPS7B, PELP1, WDR46, EIF6, NUP50, LSM11, ZC3H10, CTNNAL1, NAP1L4, METTL13, SNRNP40, LRWD1, RPS6KA4, NOC4L, SLC25A3, PPTC7, PSMC5, MLF2, ADK,
KLF5, RDX, DDX23, UBE2S, SLC25A1, AXIN1, CDIPT, YBX1, HSF1, URI1, DHX30, SLC11A2, DHX37, CINP, DOT1L, CPTP, LSM4, METTL1, UQCRC1, PFAS, HSDL1, DHRS7B, TSR2, PAXIP1, PARL,
DOK7, NUDT3, NKAIN1, PMF1, USP10, THG1L, PGK1, EXOC8, RSL24D1, RPL3, OXA1L, PPIF, SLC16A1, SP2, FNDC4, ZC3H18, WNT7A, CAMK2N2, INTS5, DLST, HERPUD1, PIP5K1A, CDCA4, B4GALT5, RIOX1,
UBTD2, LONP1, AFG3L2, PWWP2B, POU4F1, SZRD1, BAP1, WDR4, SART3, PSMD3, SIGMAR1, RRS1, ZNF428, INAFM2, ASH2L, PABPN1, NSUN5, RPS27A, DDX28, RANBP3, PDXK, MTCH1, DLK2, TUFM, CUL4A,
MRPS15, MECR, AHSA1, ARL6IP1, MEN1, ADIPOR1, SMO, FOSL1, KCTD13, KLC2, OTUD1, CDC20, PSMG1, PKM, BAG1, TXN, THOC3, DHRS13, LINGO3, C8orf76, NCS1, SNAPC5, ASL, EEF1A1, PCOLCE2,
EIF4H, NELFE, CALM3, TSEN54, LDHA, MRPL18, WDR18, PFDN6, FOXC1, FEN1, HMGA1, CFL1, ZNF593, TAF6L, DDX56, ESRP2, MAOA, ILF2, PCBP1, MSTO1, KATNB1, PPM1D, TRIP10, RBM10, SLC12A4,
ANXA11, TBC1D10B, PPFIA1, TMEM266, RTCA, FASTKD4, MYC, SLAIN1, PITPNA, SNRPB, RAB23, GCAT, TGFBRAP1, SH3PXD2A, EFNB2, DAD1, FUBP3, TYSND1, NOP2, TSEN34, SMIM36, SRFBP1, DUSP8, ZMYND19, EXOSC1,
SHMT2, PPP2R5C, PGAM1, HBS1L, G6PC3, UBE2I, DHCR24, ABCF2, APEX1, ELAC2, SUDS3, EIF4A3, IFRD2, EMC1, FZD9, TBL3, INTS1, ATP1B1, UBR7, TAF4, DNAAF2, ST13, POLR2M, NOC2L, KTI12,
COPS7A, UTP6, DPP9, DNAJC11, FZR1, GGCT, CSTF1, ALYREF, UBAC2, RRAGA, YDJC, BUD13, UMPS, SEPHS2, GNL1, THAP4, SLC2A5, TKT, SYT7, EIF3B, PIN1, USP36, ZNF706, ARHGEF18, LANCL3,
RRAGC, ABCF1, SRPRB, HS2ST1, SIRAL1, COQ5, CARD10, SLX9, ABCB10, ABHD6, PIGT, NCBP2AS2, CDC42SE2, UTP3, RNPEP, CTU2, SPATA2, HDGFL2, CLBA1, RNF187, AMOTL2, POLDIP2, TXN2, DNTTIP1, UBTF,
ARHGDIG, BZW2, PIM2, SRRT, SRF, LMNB1, UPF1, GATA4, GNE, TOMM40, HYOU1, ARMC6, MRPL2, NSUN2, RPP14, RBM19, TMEM97, USP5, PFN1, U2AF2, PRMT7, CPSF2, TARBP2, MON1A, MIEF1,
RPA2, H2AX, PDAP1, CARS1, TMEM183A, HSP90AB1, AKAP1, DPP3, RTN4, GART, DCPS, YARS1, EIF4E2, RAB5IF, NAA10, SMARCD2, IMP4, TSNAX, GTF2F1, TMEM160, PGP, TSPAN15, GFER, EPN1, CCNF,
NDUFV1, G3BP1, TRIM28, TLCD3A, AGPAT2, PDSS2, SCAMP4, SREBF2, COA7, MYBBP1A, RRP1, MED22, SAMM50, NUDT21, SOX21, THOP1, NOL12, MYL7, GNL3L, CHTF18, PET117, FITM2, YTHDF2, UCK2, RPL14,
FZD7, BUD23, TRIR, MTHFD1L, RCC1, TRMT2A, DHX32, LSM12, COQ7, SLC3A2, UBE2M, ADH7, NELFA, TMEM250, NIFK, SUPV3L1, KCNK1, COPS4, SLC25A43, NIPSNAP1, SAMD4B, NFS1, VARS1, ZNRF2, ARL2BP,
DAPK3, TMEM248, NCAPH2, FSAF1, WBP11, STIP1, DRAP1, KLRG2, TAF12, NCLN, MAP3K9, SNX18, GNB1L, PDK3, UBQLN4, STT3B, CCSAP, ECD, KCTD17, TALDO1, FXR2, TIGAR, LURAP1L, POP1, KLF16,
JUND, MRM3, EIPR1, ZDHHC23, FARSA, TAF5, ARHGEF16, RBM14, CST6, EXT2, DUSP7, MACROH2A1, SACK1F, PCMT1, TELO2, SUCLG1, BAG4, NUBP2, FBXO34, CTDNEP1, RNASEH2A, PTPA, RALBP1, DAP3, UBE2O,
BOP1, GPN2, XPOT, RBM38, DDX18, PRPF31, RCE1, POLDIP3, NRF1, BECN1, ISY1, QDPR, GET4, WDR70, LBR, TPM3, ZNF622, TFIP11, BRD2, RHOT1, MORF4L1, MPV17L2, SLC12A2, VAC14, INTS11,
PDP2, GNPAT, SERBP1, TWNK, PAK1IP1, SLC35A4, IDH3B, RND1, GDF11, TPRN, GTSE1, STIMATE, TTLL12, TRAF4, BCAR1, ZDHHC7, TLNRD1, PRODH, RCC2, TIMM22, GPRC5A, NUP62, EIF2B1, AARS1, HMCES,
GOT1, AKT1, RPAP3, TNPO2, IPO4, NSMCE3, NADK, MGAT4B, BRI3BP, AARS2, TMEM158, SNX17, ATP5F1B, CLPP, PTGR3, NPM3, MRPL38, CC2D1B, SUOX, PIGS, ACTR1A, ADH5, SDHB, AKT2, CLPTM1,
CRIM1, LOXL4, SARS1, DNAAF5, CWF19L1, CTNNBL1, ZNF251, PUF60, MBD2, GTF3C5, POLR1G, OTUD5, CDC34, CMC2, EXOSC2, DAGLB, GLUD1, PFDN2, NKX3-1, PTPN22, MRTFA, TRIM27, ATP6V1C2, TLX3, BYSL,
MAP2K3, SMYD2, MRPL37, MAEA, TMEM120A, YWHAZ, PTMA, SCRIB, TACO1, SYMPK, PABPC4, TUBB, NOA1, CASTOR1, IDH3G, EIF2B2, MANF, COPS6, EBNA1BP2, GKAP1, RRP9, PPP2R5D, MLH3, TECR, HRAS,
RNPS1, CCDC86, FAAP24, PMM2, RRAS2, UNC45A, RAE1, CDK2AP1, ATIC, UBE2G2, SARS2, WDR36, BMP7, MTA2, PYCR2, MAPK14, COX11, EPOP, TRIM47, GPAT4, ARF1, VWA2, NFIC, BRAP, VGF,
MRPL16, TRMT112, KDM2B, FKRP, WRAP53, COBL, SORBS2, PITPNB, PWP1, POM121C, MIEF2, SH3GL1, SHROOM3, KHSRP, CITED2, LRP11, GJB3, CNKSR3, HSPA8, PRMT1, RPL7L1, TPST2, ST3GAL2, CYB5B, KLHL22,
EXOSC3, GPS1, EIF4EBP1, PGAM5, TUT1, DHODH, STIM1, CCDC92

Decreased expression (1323):
A4GALT, ABCA1, ABCA9, ABCC9, ABCD2, ABCG1, ABHD4, ABI3, ACER2, ACKR2, ACOT11, ACOX3, ACP2, ACSF2, ACSS1, ACVRL1, ADAMTS2, ADAMTS4, ADAMTS6, ADCY4, ADCYAP1R1, ADGRE1, ADGRE5, ADGRF5, ADGRG5,
ADGRL4, ADM2, ADSS1, AFAP1L1, AGAP2, AGGF1, AIF1, AIG1, AIM2, AK1, AKIP1, AKNA, ALCAM, ALDH1L1, ALDH3B1, ALDH6A1, ALOX5, ALOX5AP, ALPK1, AMN1, AMZ1, ANGPT2, ANGPTL4, ANK1, ANPEP,
AOAH, AOC3, AOX1, AP5M1, APBA1, APOBEC1, APOC2, APOE, APPL2, AQP1, AQP9, ARAP3, ARFGAP3, ARG2, ARHGAP15, ARHGAP18, ARHGAP25, ARHGAP26, ARHGAP30, ARHGAP4, ARHGAP42, ARHGAP45, ARHGAP6, ARHGAP9, ARHGDIB,
ARHGEF15, ARHGEF25, ARHGEF6, ARID5B, ARL11, ARL13B, ARL5C, ARMCX1, ARMCX2, ARMCX3, ARMCX5, ARMCX6, ARRB1, ARRDC3, ARSG, ARSI, ARSK, ASAP3, ASB16, ASB2, ASPHD2, ASPN, ATP1A3, ATP1A4, ATP2A3,
ATP6V0D1, ATXN1, ATXN7, AVPR2, AXIN2, B2M, B3GALNT1, B3GALT5, B3GNT5, B3GNT8, B4GALT1, BACH2, BATF, BCL2L14, BCL3, BCL6B, BET1, BHLHE22, BIN2, BIRC2, BKGD, BLACAT1, BMAL2, BMP2, BMP3,
BNIP3, BRDT, BRINP3, BST2, BTG2, BTK, BTLA, C12orf75, C19orf38, C1orf54, C1QA, C1QB, C1QC, C1QTNF1, C1QTNF2, C1QTNF6, C1QTNF7, C1RL, C3AR1, C3orf70, C5, C5AR1, C6orf118, C8orf48, CA2,
CA4, CACNA1C, CACNA1F, CACNA1G, CACNA1H, CALCRL, CALHM5, CALHM6, CAMK2N1, CAPRIN2, CARD9, CARF, CASD1, CBFA2T3, CBLB, CCDC122, CCDC159, CCDC39, CCDC68, CCDC90B, CCL2, CCM2L, CCNG2, CCNL1, CCNT2,
CCPG1, CCR1, CCSER1, CD1D, CD2, CD200, CD22, CD244, CD248, CD300A, CD300LB, CD300LF, CD34, CD36, CD37, CD38, CD4, CD46, CD48, CD52, CD53, CD68, CD72, CD82, CD83,
CD84, CD86, CD93, CDH13, CDKL1, CDKN2B, CDO1, CEBPE, CEMIP2, CEP112, CEP15, CEP70, CEP85L, CEPT1, CERCAM, CERK, CFAP418, CFAP74, CFAP96, CFH, CFLAR, CFP, CH25H, CHD6, CHRNB4,
CHST1, CHST15, CHST7, CLCA2, CLDN5, CLEC14A, CLEC1A, CLEC4D, CLEC4E, CLEC5A, CLEC7A, CLEC9A, CLK1, CLK4, CLMP, CMKLR1, CMTM3, CNRIP1, COL12A1, COL13A1, COL24A1, COL27A1, COL6A1, COL6A2, COL9A1,
COLEC12, COPZ2, CORO1A, COTL1, COX6B2, COXFA4L3, CP, CPA2, CPEB1, CPEB4, CPLX2, CPQ, CPXM2, CPZ, CRACR2A, CREB3L1, CREB3L2, CREBL2, CREBRF, CSF1R, CSF2RB, CSF3R, CTBS, CTLA4, CTNS,
CTPS2, CTSA, CTSB, CTSC, CTSD, CTSF, CTSO, CTSS, CTTNBP2, CXCL14, CXCR3, CXCR4, CYGB, CYP21A2, CYP27A1, CYP4V2, CYSLTR1, CYSLTR2, CYTH4, CYTIP, CYYR1, DAB2, DAPK1, DAPK2, DCAF6,
DCN, DCTN5, DDI2, DDX43, DDX5, DENND10, DENND1C, DENND2B, DENND2D, DGKA, DHRS3, DHX58, DIPK2B, DISC1, DKK3, DLC1, DMTF1, DNAAF9, DNAH2, DNAJB5, DNAJB9, DNAL1, DNASE2B, DNHD1, DNMT3L,
DOCK10, DOCK2, DOCK4, DOK2, DPEP2, DPP10, DPP4, DPP7, DQX1, DRAM1, DRAM2, DUSP22, DUSP6, DYNC1I1, EDNRA, EDNRB, EFHB, EFHC1, EID2, EIF2AK3, EIF4E3, ELMOD2, EMCN, EMILIN1, EMILIN2,
EN1, ENDOU, ENKUR, ENPEP, ENPP1, ENTPD1, ENTREP3, EPAS1, EPB41L3, EPHB1, EPHX1, EPM2A, EPN2, EPSTI1, ERLEC1, ERMAP, ERO1A, ESAM, ESM1, EVI2B, EVL, EXT1, EZH1, F10, F2RL3,
F7, FAABTP, FAH, FAM110D, FAM114A1, FAM13A, FAM167B, FAM174B, FAM178B, FAM20A, FAM20C, FAM217B, FAM24A, FAM76A, FAM78B, FAR2, FAT4, FBLN5, FBXL20, FBXL7, FBXO32, FBXO39, FCER1G, FCGR1A, FCGRT,
FCHO2, FCRLB, FER1L5, FERMT3, FES, FFAR2, FGD2, FGD5, FGF2, FGFR1, FGR, FILIP1, FKBP14, FLI1, FLT4, FMNL3, FMOD, FNBP1, FNDC1, FNIP1, FOLR2, FOS, FOXS1, FPGT, FPR2,
FREM1, FRMD4B, FUCA2, FUNDC1, FUT4, FXYD1, G0S2, GABARAP, GABBR2, GAD1, GAL3ST4, GALM, GALNT1, GALNT11, GALNT6, GANC, GAPT, GAS1, GAS6, GAS7, GATM, GBA1, GBGT1, GCNT1, GCNT4,
GDA, GDF3, GDF6, GEMIN8, GFRA4, GGT5, GGT7, GGTA1, GIMAP1, GIMAP8, GJA1, GLB1L, GLB1L2, GLRX, GMFG, GNA14, GNA15, GNAI1, GNG11, GNG2, GNGT2, GNPDA2, GOLPH3L, GPC3, GPCPD1,
GPIHBP1, GPM6B, GPR153, GPR171, GPR27, GPR31, GPR34, GPR35, GPR4, GPR65, GPR84, GPRC5B, GPRIN3, GRAMD1B, GREM2, GRK3, GRN, GSAP, GSDMD, GUCY1A1, GUCY1B1, GZMH, HACD4, HAL, HAVCR2,
HBP1, HCK, HCLS1, HCST, HDDC3, HEBP1, HEG1, HELZ2, HEPH, HEXA, HEXB, HEYL, HFE, HGF, HHEX, HIVEP3, HLA-DMB, HLA-DOA, HLA-DQA1, HMCN1, HOPX, HOXB3, HOXB4, HOXB5, HOXB6,
HOXB8, HOXC10, HOXC5, HOXD8, HPGDS, HPN, HPSE, HRH1, HRH2, HS6ST2, HSD17B11, HSDL2, HSH2D, HTR4, HTR7, HTRA3, ICAM2, ICOS, IFFO1, IFI27L2, IFI44L, IFNAR2, IFNG, IFNGR1, IFT122,
IGIP, IGSF10, IGSF6, IKBIP, IKBKE, IKZF1, IKZF2, IL10RA, IL10RB, IL13RA1, IL16, IL17RD, IL1B, IL1R1, IL1RN, IL21R, IL36R, IL4R, INHA, INHBB, INPP5D, INTS6L, INTU, IPCEF1, IQGAP2,
IRAG2, IRAK2, IRAK3, IRF4, IRF5, IRF7, IRF8, IRF9, ISG15, ISLR, ISM1, ITFG1, ITGA1, ITGA10, ITGA4, ITGA9, ITGAM, ITGAX, ITGB2, ITGB3, ITGB8, ITIH5, ITLN1, ITM2C, ITPRID1,
JAK2, JAML, KANSL1L, KBTBD11, KCNA5, KCNE3, KCNE4, KCNF1, KCNJ10, KCNJ15, KCNJ8, KCNK13, KCNQ1, KCTD12, KCTD18, KDM3A, KDM5B, KDM6A, KDM7A, KHDC4, KHNYN, KIF19, KIF21B, KIF9, KIT,
KIZ, KLHL24, KLHL28, KLHL6, KRIT1, KRT20, LAMA2, LAMA4, LAMP2, LAPTM5, LARP6, LAT, LAX1, LAYN, LBP, LCP2, LDB2, LDHB, LEPROT, LGALS3BP, LGALS8, LGALS9, LGMN, LIFR, LIPA,
LIX1L, LMBRD1, LMO2, LOC124904660, LONRF3, LOX, LOXL3, LPAR4, LPAR5, LPAR6, LRIF1, LRIG2, LRMDA, LRP3, LRRC17, LRRC25, LRRC32, LSP1, LST1, LTB4R, LUM, LY6D, LY6E, LY86, LY96,
LYL1, LYN, LYSMD3, LZTFL1, MAF, MAFB, MAGEE1, MAGEH1, MAJIN, MAN1C1, MAOB, MAP10, MAP2K6, MAP7D3, MAP9, MAPKAPK3, MARCHF1, MARCHF7, MARK1, MCEMP1, MCOLN2, MCTP2, MDM4, MEF2A, MEFV,
MEGF10, MEIOB, MEOX1, MEOX2, MERTK, MFAP2, MFAP4, MFNG, MFSD8, MGAT3, MGAT4A, MGST1, MICAL1, MINDY2, MLYCD, MMP12, MMP13, MMP19, MMP8, MN1, MOSPD1, MPP2, MR1, MRC1, MRGPRF,
MS4A14, MS4A4A, MSR1, MST1R, MSX1, MTMR11, MTUS1, MUC1, MX1, MXD1, MXD4, MXRA7, MXRA8, MYCT1, MYLK, MYO1F, MYO1G, MYO3B, MYO7A, MYSM1, NABP1, NAGA, NAGK, NAPG, NBEAL1,
NCF1, NCF2, NCF4, NCKAP1L, NDN, NECTIN4, NEDD9, NEIL2, NEK6, NFATC4, NFKBIZ, NGFR, NHLRC3, NIBAN1, NID1, NID2, NKD1, NKTR, NLRC5, NLRP3, NNMT, NOD1, NOL4L, NOS3, NOTCH4,
NOVA2, NOX4, NPAS2, NPL, NR2C1, NRG4, NRIP1, NRROS, NSD1, NUDT16, NUPR1, NYNRIN, OCIAD2, ODR4, OGT, OPHN1, OSM, OSMR, OTULINL, P2RX7, P2RY12, P2RY13, P2RY6, P4HA1, P4HA2,
PAG1, PALMD, PAMR1, PAQR7, PARP14, PARP6, PARP8, PARP9, PBXIP1, PCDH18, PCDHA6, PCDHB14, PCMTD1, PCMTD2, PCOLCE, PCP4L1, PDCD1LG2, PDE1B, PDE3A, PDE5A, PDE7A, PDE7B, PDE9A, PDGFC, PDGFD,
PDGFRA, PDGFRB, PDGFRL, PDK1, PDK2, PDLIM4, PDPN, PEA15, PECAM1, PELI2, PF4, PFKFB3, PFKFB4, PGLYRP1, PGM5, PHACTR1, PHACTR2, PHETA2, PHYH, PIAS3, PICALM, PIERCE2, PIEZO2, PIK3AP1, PIK3CG,
PIK3R5, PIK3R6, PILRA, PIWIL2, PKD2, PKD2L2, PKIB, PLA1A, PLA2G7, PLAG1, PLAT, PLCB2, PLCE1, PLD1, PLD4, PLEK, PLEKHG1, PLEKHO1, PLEKHO2, PLGRKT, PLIN5, PLOD1, PLOD2, PLPP3, PLVAP,
PLXDC2, PLXND1, PMAIP1, PNISR, PNMA8B, PNPLA8, PODN, POSTN, POU6F1, PPIC, PPM1H, PPP1R16B, PPP1R3B, PPP1R3D, PPP3CC, PRDM5, PRELID2, PREX1, PRF1, PRICKLE2, PRIMPOL, PRKCH, PROC, PROS1, PRPF39,
PRR15, PRR16, PRR33, PRR5L, PRRG1, PRRT1, PRRX2, PRUNE2, PRXL2B, PSD2, PSD3, PSD4, PSMB8, PSMB9, PSTPIP1, PTAFR, PTBP2, PTGER2, PTGER4, PTGS1, PTH1R, PTPN6, PTPN7, PTPRB, PTPRC,
PTPRM, PTPRO, PXYLP1, PYGL, QPRT, RAB19, RAB27B, RAB2B, RAB36, RAB39A, RAB3D, RAB3IL1, RAB44, RAB7B, RAC2, RAD9B, RADIL, RAMP1, RAPGEF5, RARRES2, RASAL1, RASAL3, RASEF, RASGRF2, RASSF2,
RB1, RBM46, RBP4, RBP7, RCN3, RCOR3, RCSD1, REM1, RENBP, RESF1, RET, REXO5, RFESD, RFLNA, RFTN1, RFX3, RFX8, RGCC, RGL1, RGL3, RGS1, RGS10, RGS2, RGS4, RGS5,
RHOQ, RIN2, RINL, RIPK3, RNASE4, RNASEL, RNF144A, RNF149, RNF152, RNF170, RNF180, RNF2, RNF214, RNPC3, ROBO4, ROR2, RSRC2, RTL5, RTL6, RTN4RL2, RTP4, RUBCNL, RUNX3, S100A13, S100A14,
S100A16, SACK1A, SAMD9L, SARDH, SASH3, SBK2, SBSPON, SCAI, SCAMP5, SCARF1, SCIMP, SCML2, SCN1B, SCP2, SDC3, SDCBP, SDK1, SELENOP, SELPLG, SEMA4C, SEMA6A, SEMA6D, SENP7, SEPTIN4, SEPTIN5,
SERINC3, SERPINE2, SERPING1, SESN3, SFI1, SFPQ, SFXN5, SH2D3C, SH3BGRL, SH3BP2, SH3GL2, SHANK3, SHC2, SIDT1, SIGLEC1, SIRPA, SKIL, SLA, SLAMF6, SLAMF7, SLAMF9, SLC12A5, SLC13A3, SLC15A2, SLC16A10,
SLC16A12, SLC16A3, SLC16A4, SLC16A7, SLC20A1, SLC22A17, SLC24A1, SLC25A23, SLC25A36, SLC25A45, SLC2A10, SLC2A13, SLC2A9, SLC30A7, SLC36A4, SLC37A2, SLC41A2, SLC41A3, SLC44A3, SLC46A3, SLC49A3, SLC4A11, SLC52A3, SLC66A3, SLC7A7,
SLC7A8, SLC8A1, SLC9A4, SLC9A9, SLCO2B1, SLCO3A1, SLIT3, SMIM45, SMPDL3A, SNCAIP, SNCG, SNX13, SNX20, SNX30, SOAT2, SOCS2, SOCS3, SORBS3, SOX17, SOX18, SP100, SPARCL1, SPATA13, SPATA6, SPEF2,
SPI1, SPON1, SPP1, SPRED1, SPRY4, SQOR, SRGN, SRSF5, SSH2, SSPN, ST3GAL1, ST6GAL1, ST6GALNAC3, ST8SIA4, ST8SIA6, STAB1, STAMBP, STAP1, STARD8, STARD9, STAT3, STAT4, STC1, STEAP4, STING1,
STK17B, STK38L, STOM, STOML1, STOX1, STRIP2, STX1B, STX5, STX7, STXBP3, SUSD3, SUSD6, SYAP1, SYCP2, SYK, SYNPO, TACC1, TAGAP, TAL1, TAP1, TAP2, TASL, TBC1D8, TBC1D9, TBX21,
TBX3, TBXAS1, TCF15, TCF7L2, TCIM, TCN2, TEK, TENT5A, TENT5C, TET2, TFAP2B, TFCP2, TFEC, TGFB3, TGFBI, TGFBR1, TGM2, THRB, THY1, TIA1, TICAM2, TIFA, TIFAB, TIPE3, TLCD2,
TLR1, TLR6, TLR7, TLR8, TLR9, TM4SF5, TM7SF3, TMCC2, TMCO4, TMEM106A, TMEM119, TMEM140, TMEM154, TMEM156, TMEM170B, TMEM176A, TMEM176B, TMEM178B, TMEM212, TMEM229B, TMEM252, TMEM263, TMEM267, TMEM273, TMEM37,
TMEM45A, TMEM86A, TMPRSS4, TMPRSS6, TMSB4X, TMTC2, TNFAIP8, TNFRSF11A, TNFRSF13B, TNFRSF18, TNFRSF1A, TNFRSF1B, TNFRSF9, TNFSF12, TNFSF14, TNFSF8, TNIK, TNS1, TP53I11, TP53INP2, TPK1, TPP1, TRAF3IP3, TRAFD1, TRARG1,
TREM1, TREM2, TREML2, TRIL, TRIM24, TRIM68, TRIML1, TRO, TRPM6, TSGA10, TSPAN11, TSPAN13, TSPYL2, TTBK2, TTC12, TTC14, TTLL10, TTPA, TUSC1, TXNDC16, TYROBP, UBA7, UBE2L6, UBE2W, UCKL1,
UGGT2, UNC93B1, USP11, USP18, UVSSA, VAMP2, VAV1, VDR, VEGFA, VSIG4, VSIR, VSTM4, VTCN1, VWA1, VWF, WAS, WDFY4, WDR13, WDR19, WDR97, WLS, WNT2, WNT2B, WNT5A, WNT9A,
WTIP, XAF1, XBP1, XKR6, XYLT1, YIPF6, YPEL2, ZBTB20, ZBTB26, ZBTB46, ZC3H12D, ZC3H6, ZC3H7A, ZCCHC24, ZDHHC14, ZDHHC17, ZEB2, ZFAND6, ZFP28, ZFP62, ZKSCAN7, ZKSCAN8, ZMAT1, ZMYM6, ZMYND15,
ZNF182, ZNF25, ZNF260, ZNF263, ZNF280D, ZNF281, ZNF292, ZNF35, ZNF366, ZNF397, ZNF445, ZNF467, ZNF532, ZNF583, ZNF597, ZNF654, ZNF655, ZNF804A, ZRANB1, ZSCAN26, ZSCAN30, ZSWIM6, ZUP1
